cyclophosphamide 2907 mouse GSE2254 sample 3628
Mus musculus, Enrichr library Drug Perturbations from GEO

Study: GSE2254
Set type: genes differentially expressed after treatment with a drug or compound
Resource: http://www.ncbi.nlm.nih.gov/geo/

Up-regulated or higher (344):
Abce1, Abracl, Actg1, Actr3, AIM1, Aldoa, Anp32b, Anxa2, Anxa4, Ap1ar, App, Arfgef1, Arl6ip1, Arl6ip5, Armc10, Atf1, Atp1b3, Atp5f1a, Atp6v0c, Atp6v1a, Atp6v1b2, Atp6v1g1, AW112010, B2m, Bcl10,
C1ra, C3, Ca2, Calm1, Calm2, Capza2, Cbfb, Ccdc6, Ccl2, Ccl5, Ccnd3, Cd14, Cd164, Cd47, Cd53, Cd63, Cdc42, Cdc50a, Cdkn1a, Cebpd, Cela1, Chordc1, Clic4, Clps, Cnn3,
Cog6, Cox17, Cp, Csde1, Csnk1a1, Cstb, Ctnnb1, Ctps1, Ctrb1, Ctss, Cul4a, Cxcl1, Cxcl10, Cxcl5, Cxcl9, Cytip, Dmbt1, Dnaaf10, Dnaja1, Dnajc8, Dr1, Dtx1, Edem3, Eef1a1, Eif2s3x,
Eif4a2, Eif5, Elovl5, Ero1a, Errfi1, Etf1, F11r, Fam120a, Fkbp1a, Fth1, G3bp1, Gar1, Gatm, Gbp2, Gbp3, Gbp7, Ggta1, Gimap4, Glipr2, Gm10845, Gm11847, Gm14326, GM19558, Gm7367, Gnai3,
Gng10, Golph3, Gstp1, Gtf2b, Gsr, Gzma, Gzmb, H2-D1, H2-K1, H2-Q7, H2-T11-ps, H2-T22, H3f3b, Hadhb, Hif1a, Hmgb1, Hmgb3, Hmgn1, Hnrnpdl, Hnrnph1, Hnrnpm, Hp, Hpcal1, Hprt1, Hsd17b12,
Hsp90aa1, Hspa5, Hspa8, Hspa9, Hspd1, Hspe1, Hsph1, Idi1, Ifi27, Ifi47, Ifih1, Ifit2, Ifitm3, Igtp, Iigp1, Il10rb, Il18bp, Il1b, Il1rn, Irf1, Irf9, Irgm1, Irgm2, Itgb1, Klf6,
Klrb1b, Kpna3, Krtcap2, Lamp2, Laptm4a, Lcn2, Ldha, Litaf, LOC100043921, Lrba, Lrpprc, Lrrc58, Ly6a, Ly6c1, Ly6e, Man2a1, Marchf5, Marcks, Max, Mcm4, Mela, Mfsd1, Midn, Morf4l1, Mpeg1,
Mrfap1, Msn, Mt1, Mt2, Psap, Mthfs, Muc1, Nampt, Nbr1, Ndfip1, Ndufa9, Nek7, Nfe2l2, Nfkb1, Npm1, Nras, Nucleolin, Nupr1, Odc1, Otud4, Pafah1b1, Pcbp1, Pcna, Pcnp, Pdha1,
Pds5a, Pgam1, Pgk1, Pigr, Pkp4, Pla2g1b, Plac8, Plet1, Plin2, Plscr1, Pnliprp2, Pnp, Polr2g, Pomp, Ppa1, Ppia, Ppp3r1, Prdx1, Prdx5, Prelid3b, Prkar1a, Procr, Psma2, Psma3, Psma5,
Psma6, Psmb10, Psmb2, Psmb7, Psmb8, Psmb9, Psmc2, Psmc6, Psme2, Ptges3, Ptma, Ptp4a1, Pum2, R3hdm1, Rab18, Rab5a, Rac1, Rad21, Ran, Rars1, Rbbp7, Rbl1, Rbm17, Rbm3, Rbm8a,
Rdx, Reg1, Reg2, Reg3a, Reg3b, Reg3g, Rmdn3, Rnf141, Rpl10, Rpl18, Rpl28, Rpl41, Rps18-ps6, Rps2, Rps23, Rps6, Rrs1, Rtn4, Saa3, Samhd1, Saraf, Scarb2, Sdcbp, Sec11a, Sec23b,
Selenot, Septin7, Serp1, Serpina10, Serpina3g, Serpina3n, Serpinb9, Serping1, Skap2, Slc31a1, Slfn4, Smad1, Smc4, Snu13, Snx10, Snx4, Snx6, Socs3, Sod1, Sod2, Spop, Sptlc1, Sptssa, Srgn, Srrm1,
Srsf2, Srsf5, Ssr3, Stat1, Stx12, Stx7, Sumo1, Sumo3, Sypl1, Tap2, Tapbp, Tbl1xr1, Tgtp1, Timm23, Timp1, Tiprl, Tmed2, Tmem123, Tmod3, Tmx1, Tnfrsf18, Tra2b, Tram1, Trim25, Tsnax,
Tspo, Tsr1, Tuba1b, Tuba1c, Txn1, U2af2, Ubd, Ube2d3, Uqcrq, Vcam1, Vmp1, Vps54, Wars1, Xbp1, Ywhag, Ywhaz, Zfand6, Zfp281, Zwint

Down-regulated or lower (256):
Pcsk2 Bsg Prnp Tmed4 Scg2 Ybx1 Ndufb5 Macf1 Nisch Pnliprp1 Rps27a Ppy Apoa1 BC004004 Tceal9 Rpl10a Prkacb Ppib Kdelr1 Pea15a Ogdh Scg5 Camk2b Rplp0 Ggh
H2-Eb1 Ostc Hdac5 Rpl37a Cd52 Col4a1 Gnas Erdr1x Adh1 Ccr6 Nav2 Eif1 Gng5 Zg16 Ece1 Glycam1 Try5 Txndc5 Fabp1 Ckb Lsp1 Ankrd10 Prpf8 Stx5a Clptm1l
Klk1b9 Basp1 Gtf2i Vkorc1 Rxrb Gps1 Rflnb Gm15772 Btg2 Ighg1 Plbd1 H3c14 Ppp2r5c LOC381765 Rpl23a Inpp4a Rps3a1 Lamp1 Serpina1e Cd3g Pcbd1 Klk1b22 Pura Dap Gnai2
Med27 Ighm Ctbp1 Tuba1a Igkc Npc2 Klk1b1 Ptov1 Coro1a Rps11 Jchain Wls Ctrl Tmed3 Sparc Rpl34 Bud31 Slpi Cel Atp6v1e1 Nans Tsc22d1 Igkv4-68 Hba-a1 Cyp3a11
Fabp2 Hdac6 Man2b1 Mxd3 Hadh Ddc Sf3b6 Rps24 Cox7a2l Cst3 Ywhab Iglc2 Gm2a Rpl13 Itm2c Ins2 Gpd2 Pabpc1 Tmem250 Slc2a2 Rpl3 Glmp Brk1 Rbp4 Tradd
Igkv6-23 Rps27rt Tmem176b Rnf167 Tcta Bgn Srsf6 Ubb Csnk1g2 Atp2a3 Ms4a1 Top1 Ltb Hsp90ab1 Cd74 Acaa2 Acly Rps3 Ginm1 Ahcyl1 Ighg2b Dynll1 Dstn Arhgap45 Sytl4
Fh1 Prdx4 H2-Aa Chga Hbb-b1 Lyz2 H3f3a Rpl6 Klk1b5 G6pc2 Mia2 Ctsd Uba5 Tmsb4x Mcl1 Rack1 Hsp90b1 Rac2 Hdlbp Acaa1a Rpl5 Rpl7 Scg3 Tssc4 Rcan3
Rps10 Rgs2 Acp5 Tpt1 Rpsa-ps10 Ubc Chgb Maged1 Sar1a Naga Serpina1b Park7 Surf4 Eif3g Nrp1 Eef2 Manf Rpl37 Rps15a Rpl19 Srst Resp18 Gm11353 Atp9a Ephx1
Ero1b Tmem119 Cuzd1 Atp5mk Tomm7 Tff2 Fkbp1b Apoe Hap1 Myl12b Ndufb8 Entpd4 Nme3 Idh2 Klk1 Rpl21 Rps7 Ftl1-ps2 Slc3a2 Ctsh Gm12693 Itpkb Tmem176a Arhgdib Prlr
Akr1a1 Ddb1 Gorasp2 Ndufs2 Use1 Wdr6 Rpl7a Cd79b Ube2r2 Serpina1c Nckap1 Ccnd2 Mfge8 Amy2a4 Cela2a Eif4a3 Rbfox2 Rps13 Ttr Ewsr1 Rps28 Ergic3 Epn1 H2-Ab1 Rsrp1
Napsa Adam28 Igha Cdc42se1 Amy2a5 Igkv6-15
